Gene list: Ligands Encoding Genes Enriched In Myelinating Oligodendrocytes PMID25186741
Species: Mus musculus
Database: Enrichr library HDSigDB Mouse 2021
Study: PMID:25186741
Set type: gene signatures collected for Huntington's disease research
Resource: https://www.hdinhd.org/

Genes (19):
- Adamts4 (ADAM metallopeptidase with thrombospondin type 1 motif 4)
- Apod (apolipoprotein D)
- Cntn2 (contactin 2)
- Col11a2 (collagen, type XI, alpha 2)
- Dlk2 (delta like non-canonical Notch ligand 2)
- Endod1 (endonuclease domain containing 1)
- Enpp6 (ectonucleotide pyrophosphatase/phosphodiesterase 6)
- Erbb3 (erb-b2 receptor tyrosine kinase 3)
- Gsn (gelsolin)
- Hapln2 (hyaluronan and proteoglycan link protein 2)
- Il1rap (interleukin 1 receptor accessory protein)
- Il23a (interleukin 23, alpha subunit p19)
- Klk6 (kallikrein related-peptidase 6)
- Lgi3 (leucine-rich repeat LGI family, member 3)
- Matn4 (matrilin 4)
- Metrn (meteorin, glial cell differentiation regulator)
- Npb (neuropeptide B)
- Slpi (secretory leukocyte peptidase inhibitor)
- Wnt3 (WNT family member 3)
